GSE183176 0 V 2 GLUTAMINE MOUSE
Mus musculus, Enrichr library RummaGEO DrugPerturbations 2025

Study: GSE183176
Set type: genes differentially expressed after treatment with a drug or compound
Resource: https://rummageo.com/

Up-regulated or higher (9):
- Cacnb4 (calcium channel, voltage-dependent, beta 4 subunit)
- Dcdc2b (doublecortin domain containing 2b)
- Ednra (endothelin receptor type A)
- Fbxo32 (F-box protein 32)
- Gal3st4 (galactose-3-O-sulfotransferase 4)
- Igf1 (insulin-like growth factor 1)
- Impact (impact, RWD domain protein)
- Mmp11 (matrix metallopeptidase 11)
- Ppfibp1 (PTPRF interacting protein, binding protein 1 (liprin beta 1))

Down-regulated or lower (7):
- S100a9 (S100 calcium binding protein A9 (calgranulin B))
- Gls (glutaminase)
- Crispld2 (cysteine-rich secretory protein LCCL domain containing 2)
- Fkbp5 (FK506 binding protein 5)
- Ccnd1 (cyclin D1)
- Rcn3 (reticulocalbin 3, EF-hand calcium binding domain)
- Zfp575 (zinc finger protein 575)
